# CPC001 VCAP 6H-dehydroisoandosterone 3-acetate-10.0

Organism: Homo sapiens
Source: Enrichr library LINCS L1000 Chem Pert
Set type: genes differentially expressed after treatment with a drug or compound
Resource: https://clue.io/

Up-regulated or higher (12):
- AMACR (alpha-methylacyl-CoA racemase)
- ATP6V0C (ATPase H+ transporting V0 subunit c)
- BLVRA (biliverdin reductase A)
- CD4 (CD4 molecule)
- CLCN7 (Cl-/H+ antiporter 7)
- DSG2 (desmoglein 2)
- GYPA (glycophorin A (MNS blood group))
- HNRNPH2 (heterogeneous nuclear ribonucleoprotein H2)
- KCND3 (potassium voltage-gated channel subfamily D member 3)
- LHCGR (luteinizing hormone/choriogonadotropin receptor)
- NPRL3 (NPR3 like, GATOR1 complex subunit)
- RPL23AP7 (ribosomal protein L23a pseudogene 7)

Down-regulated or lower (19):
BCR ENPP1 TMEM230 ATP2A3 BRAP EPOR CACNA1I ERG28 CDK10 HLA-DRA ATOSB CDC14B APBA1 ACTL7A DPY19L2P2 NFX1 ASS1 KNOP1 BRD3OS
